Gene list: LJP008 HCC515 24H-VE821-10
Species: Homo sapiens
Database: Enrichr library LINCS L1000 Chem Pert
Set type: genes differentially expressed after treatment with a drug or compound
Resource: https://clue.io/

Up-regulated or higher (119):
- AARS1 (alanyl-tRNA synthetase 1)
- AMDHD2 (amidohydrolase domain containing 2)
- ANXA3 (annexin A3)
- ARHGEF2 (Rho/Rac guanine nucleotide exchange factor 2)
- ARL4A (ARF like GTPase 4A)
- ARMCX1 (armadillo repeat containing X-linked 1)
- ARMCX6 (armadillo repeat containing X-linked 6)
- ASAH1 (N-acylsphingosine amidohydrolase 1)
- ASNS (asparagine synthetase (glutamine-hydrolyzing))
- ATP6V1D (ATPase H+ transporting V1 subunit D)
- BLVRB (biliverdin reductase B)
- CD163 (CD163 molecule)
- CD36 (CD36 molecule (CD36 blood group))
- CD52 (CD52 molecule)
- CDK4 (cyclin dependent kinase 4)
- CDKN1C (cyclin dependent kinase inhibitor 1C)
- CELF2 (CUGBP Elav-like family member 2)
- CFD (complement factor D)
- CHI3L1 (chitinase 3 like 1)
- CHKA (choline kinase alpha)
- CITED2 (Cbp/p300 interacting transactivator with ED-rich tail 2)
- CLCN7 (Cl-/H+ antiporter 7)
- CLDN4 (claudin 4)
- CLGN (calmegin)
- COL10A1 (collagen type X alpha 1 chain)
- CPVL (carboxypeptidase vitellogenic like)
- CRISP3 (cysteine rich secretory protein 3)
- CSGALNACT1 (chondroitin sulfate N-acetylgalactosaminyltransferase 1)
- CTNS (cystinosin, lysosomal cystine transporter)
- CTSA (cathepsin A)
- CTSB (cathepsin B)
- CTSD (cathepsin D)
- CTSL (cathepsin L)
- CXCL8 (C-X-C motif chemokine ligand 8)
- CYB5R1 (cytochrome b5 reductase 1)
- DDIT3 (DNA damage inducible transcript 3)
- DPP4 (dipeptidyl peptidase 4)
- DUSP3 (dual specificity phosphatase 3)
- EMC3 (ER membrane protein complex subunit 3)
- ENOPH1 (enolase-phosphatase 1)
- EVI2A (ecotropic viral integration site 2A)
- FAM50A (family with sequence similarity 50 member A)
- FOSL1 (FOS like 1, AP-1 transcription factor subunit)
- GADD45A (growth arrest and DNA damage inducible alpha)
- GALE (UDP-galactose-4-epimerase)
- GCNT3 (glucosaminyl (N-acetyl) transferase 3, mucin type)
- GNPDA1 (glucosamine-6-phosphate deaminase 1)
- GNS (glucosamine (N-acetyl)-6-sulfatase)
- GPX4 (glutathione peroxidase 4)
- H1-0 (H1.0 linker histone)
- H1-2 (H1.2 linker histone, cluster member)
- HEXB (hexosaminidase subunit beta)
- HLA-E (major histocompatibility complex, class I, E)
- HMOX1 (heme oxygenase 1)
- HSD17B11 (hydroxysteroid 17-beta dehydrogenase 11)
- HTATIP2 (HIV-1 Tat interactive protein 2)
- ICAM1 (intercellular adhesion molecule 1)
- IFI30 (IFI30 lysosomal thiol reductase)
- IL1R2 (interleukin 1 receptor type 2)
- LAMP2 (lysosome associated membrane protein 2)
- LCN2 (lipocalin 2)
- LMO3 (LIM domain only 3)
- LY96 (lymphocyte antigen 96)
- LYZ (lysozyme)
- MAP1LC3B (microtubule associated protein 1 light chain 3 beta)
- MCOLN1 (mucolipin TRP cation channel 1)
- MFAP5 (microfibril associated protein 5)
- MPP1 (MAGUK p55 scaffold protein 1)
- MT1X (metallothionein 1X)
- NEAT1 (nuclear paraspeckle assembly transcript 1)
- NEU1 (neuraminidase 1)
- NPC1 (NPC intracellular cholesterol transporter 1)
- NPC2 (NPC intracellular cholesterol transporter 2)
- NPY (neuropeptide Y)
- NPY1R (neuropeptide Y receptor Y1)
- NQO1 (NAD(P)H quinone dehydrogenase 1)
- NUPR1 (nuclear protein 1, transcriptional regulator)
- PDLIM5 (PDZ and LIM domain 5)
- PEX11A (peroxisomal biogenesis factor 11 alpha)
- PGAP6 (post-GPI attachment to proteins 6)
- PHLDA1 (pleckstrin homology like domain family A member 1)
- PHYH (phytanoyl-CoA 2-hydroxylase)
- PLAAT3 (phospholipase A and acyltransferase 3)
- PLAAT4 (phospholipase A and acyltransferase 4)
- PSMB8 (proteasome 20S subunit beta 8)
- RAD9A (RAD9 checkpoint clamp component A)
- RARRES1 (retinoic acid receptor responder 1)
- RBM3 (RNA binding motif protein 3)
- RBM47 (RNA binding motif protein 47)
- RELB (RELB proto-oncogene, NF-kB subunit)
- RRAGC (Ras related GTP binding C)
- RRAGD (Ras related GTP binding D)
- SARS1 (seryl-tRNA synthetase 1)
- SDCBP (syndecan binding protein)
- SLC38A6 (solute carrier family 38 member 6)
- SLC3A2 (solute carrier family 3 member 2)
- SLC4A4 (solute carrier family 4 member 4)
- SLC75A1 (solute carrier family 75 member 1)
- SNHG32 (small nucleolar RNA host gene 32)
- SOAT1 (sterol O-acyltransferase 1)
- SOCS2 (suppressor of cytokine signaling 2)
- SPP1 (secreted phosphoprotein 1)
- SQSTM1 (sequestosome 1)
- STAB1 (stabilin 1)
- STEAP1 (STEAP family member 1)
- TFAP2B (transcription factor AP-2 beta)
- TG (thyroglobulin)
- TIMM17B (translocase of inner mitochondrial membrane 17B)
- TIMM9 (translocase of inner mitochondrial membrane 9)
- TPP1 (tripeptidyl peptidase 1)
- TRAPPC2L (trafficking protein particle complex subunit 2L)
- TSC22D3 (TSC22 domain family member 3)
- TSPAN4 (tetraspanin 4)
- UAP1L1 (UDP-N-acetylglucosamine pyrophosphorylase 1 like 1)
- UCHL1 (ubiquitin C-terminal hydrolase L1)
- UFM1 (ubiquitin fold modifier 1)
- UPP1 (uridine phosphorylase 1)
- UROS (uroporphyrinogen III synthase)
- XIST (X inactive specific transcript)

Down-regulated or lower (106):
- KCTD12 (potassium channel tetramerization domain containing 12)
- MAGEA6 (MAGE family member A6)
- CCL20 (C-C motif chemokine ligand 20)
- NEDD9 (neural precursor cell expressed, developmentally down-regulated 9)
- SLC26A2 (solute carrier family 26 member 2)
- SIK1 (salt inducible kinase 1)
- PLCB1 (phospholipase C beta 1)
- DKK3 (dickkopf Wnt signaling pathway inhibitor 3)
- PLAGL1 (PLAG1 like zinc finger 1)
- WNT5A (Wnt family member 5A)
- AMIGO2 (adhesion molecule with Ig like domain 2)
- POSTN (periostin)
- PRAME (PRAME nuclear receptor transcriptional regulator)
- SPC25 (SPC25 component of NDC80 kinetochore complex)
- TPI1 (triosephosphate isomerase 1)
- NDC80 (NDC80 kinetochore complex component)
- COL4A5 (collagen type IV alpha 5 chain)
- COL4A2 (collagen type IV alpha 2 chain)
- MGP (matrix Gla protein)
- PRKD3 (protein kinase D3)
- ALDOB (aldolase, fructose-bisphosphate B)
- ID1 (inhibitor of DNA binding 1)
- OLFM1 (olfactomedin 1)
- TIMP3 (TIMP metallopeptidase inhibitor 3)
- TNFRSF11B (TNF receptor superfamily member 11b)
- LUM (lumican)
- MTSS1 (MTSS I-BAR domain containing 1)
- LBH (LBH regulator of Wnt signaling pathway)
- LAMA4 (laminin subunit alpha 4)
- ITM2C (integral membrane protein 2C)
- COL15A1 (collagen type XV alpha 1 chain)
- APOB (apolipoprotein B)
- CKB (creatine kinase B)
- EHD3 (EH domain containing 3)
- DEFB1 (defensin beta 1)
- MMP10 (matrix metallopeptidase 10)
- IGFBP3 (insulin like growth factor binding protein 3)
- ID2 (inhibitor of DNA binding 2)
- TRIP13 (thyroid hormone receptor interactor 13)
- BEX1 (brain expressed X-linked 1)
- IGFBP7 (insulin like growth factor binding protein 7)
- PGAM1 (phosphoglycerate mutase 1)
- PCK1 (phosphoenolpyruvate carboxykinase 1)
- TPM1 (tropomyosin 1)
- VCAM1 (vascular cell adhesion molecule 1)
- COL5A1 (collagen type V alpha 1 chain)
- LMNB1 (lamin B1)
- TMEM45A (transmembrane protein 45A)
- KCNMA1 (potassium calcium-activated channel subfamily M alpha 1)
- VCAN (versican)
- ACKR3 (atypical chemokine receptor 3)
- FGFR3 (fibroblast growth factor receptor 3)
- EMX2 (empty spiracles homeobox 2)
- PODXL (podocalyxin like)
- FLRT2 (fibronectin leucine rich transmembrane protein 2)
- DNAJA1 (DnaJ heat shock protein family (Hsp40) member A1)
- ROBO1 (roundabout guidance receptor 1)
- SPARC (secreted protein acidic and cysteine rich)
- HSPD1 (heat shock protein family D (Hsp60) member 1)
- CNN3 (calponin 3)
- CADM1 (cell adhesion molecule 1)
- QPCT (glutaminyl-peptide cyclotransferase)
- MELK (maternal embryonic leucine zipper kinase)
- KIF20A (kinesin family member 20A)
- CPE (carboxypeptidase E)
- CALD1 (caldesmon 1)
- ENAH (ENAH actin regulator)
- ME2 (malic enzyme 2)
- ID3 (inhibitor of DNA binding 3)
- LYPD1 (LY6/PLAUR domain containing 1)
- TNFSF10 (TNF superfamily member 10)
- ID4 (inhibitor of DNA binding 4)
- PAH (phenylalanine hydroxylase)
- DLGAP5 (DLG associated protein 5)
- COL4A1 (collagen type IV alpha 1 chain)
- PLBD1 (phospholipase B domain containing 1)
- SERPINF1 (serpin family F member 1)
- TNFRSF1A (TNF receptor superfamily member 1A)
- TMT1A (thiol methyltransferase 1A)
- NREP (neuronal regeneration related protein)
- ALB (albumin)
- RPS4Y1 (ribosomal protein S4 Y-linked 1)
- CES1 (carboxylesterase 1)
- MAGEA12 (MAGE family member A12)
- MSH6 (mutS homolog 6)
- LOC100505650
- TSPAN13 (tetraspanin 13)
- IRF8 (interferon regulatory factor 8)
- GZMB (granzyme B)
- MYCBP (MYC binding protein)
- RIPK4 (receptor interacting serine/threonine kinase 4)
- ALDH1A2 (aldehyde dehydrogenase 1 family member A2)
- RAD51AP1 (RAD51 associated protein 1)
- MAGEA3 (MAGE family member A3)
- FGF2 (fibroblast growth factor 2)
- CDH2 (cadherin 2)
- GSTA1 (glutathione S-transferase alpha 1)
- BCL11A (BCL11 transcription factor A)
- KLF4 (KLF transcription factor 4)
- CCNA2 (cyclin A2)
- CX3CR1 (C-X3-C motif chemokine receptor 1)
- LOXL2 (lysyl oxidase like 2)
- TUSC3 (tumor suppressor candidate 3)
- DDX3Y (DEAD-box helicase 3 Y-linked)
- NR2F1 (nuclear receptor subfamily 2 group F member 1)
- PLPP1 (phospholipid phosphatase 1)
